# CRCGN011_HEPG2_24H:G22

Organism: Homo sapiens
Source: Harmonizome dataset Carcinogenome Chemical Perturbation Carcinogenicity Signatures
Set type: small molecule perturbation
Association: gene-small molecule perturbation associations by differential expression of gene following small molecule perturbation
Measurement: gene expression by L1000 assay

quinapril 2.68 um perturbation at 24 h in HEPG2 (Carcinogenome)

Increased expression (25):
- DHX29 (DExH-box helicase 29)
- EVL (Enah/Vasp-like)
- ATP11B (ATPase phospholipid transporting 11B (putative))
- CCL2 (C-C motif chemokine ligand 2)
- MAPKAPK5 (MAPK activated protein kinase 5)
- P4HTM (prolyl 4-hydroxylase, transmembrane)
- MSRA (methionine sulfoxide reductase A)
- ABHD6 (abhydrolase domain containing 6, acylglycerol lipase)
- GPER1 (G protein-coupled estrogen receptor 1)
- MAP7 (microtubule associated protein 7)
- CYCS (cytochrome c, somatic)
- IKBKE (inhibitor of nuclear factor kappa B kinase subunit epsilon)
- TGFBR2 (transforming growth factor beta receptor 2)
- KLHL9 (kelch like family member 9)
- DYRK3 (dual specificity tyrosine phosphorylation regulated kinase 3)
- TRIM13 (tripartite motif containing 13)
- LOC122526780 (uncharacterized LOC122526780)
- ZNF589 (zinc finger protein 589)
- LCN2 (lipocalin 2)
- EPHA3 (EPH receptor A3)
- DRC3 (dynein regulatory complex subunit 3)
- IMPACT (impact RWD domain protein)
- SLC25A14 (solute carrier family 25 member 14)
- GSR (glutathione-disulfide reductase)
- ECHS1 (enoyl-CoA hydratase, short chain 1)

Decreased expression (36):
MAPK13, HAT1, PPP2R5E, KDM3A, CNDP2, BLVRA, GOLT1B, COG2, VAT1, DNAJA3, DDIT4, CDC25B, CCNB2, ADI1, CRK, RALA, TLCD3A, GNAS, PCNA, GDF15, PKIG, RNF167, SNX11, CD58, CAMK1D,
ZHX2, CCNH, INPP5K, NPDC1, HTRA2, GRB7, YIPF3, BFAR, PAM16, DNAJC1, CYP17A1
